Gene list: NR1H4 knockdown 96h HT29
Species: Homo sapiens
Database: Enrichr library L1000 Kinase and GPCR Perturbations
Set type: genes differentially expressed after knockdown, knockout, mutation or overexpression of the named gene
Resource: https://clue.io/

Up-regulated or higher (300):
IFIT1, JAK3, TUBBP5, PIWIL1, CCDC7, RPL39, XPNPEP2, RBM28, ZNF324B, HOXB5, SDK2, OPRD1, GDF11, TCL6, MCF2L2, TUBB7P, FGF22, SLC26A3, TAF9B, AGTR2, LILRA3, CHEK2, UBXN1, RPS27, DCAF15,
ARPC5L, ALOX15, SLC24A1, TSR2, DHX34, RAP1GAP, SLC6A9, RPL18, SLC25A13, FARS2, LDHA, DNAJC4, SIGLEC8, EGF, FOXO3, EEF1G, SEC23IP, ZNF408, OPCML, SP110, TTLL5, RBM41, NAV3, FERRY3, TMPRSS5,
WDR1, DHRS7, RACK1, G6PC2, RABL6, BBOF1, FABP3, TONSL, PRKAG2, IFI35, SIRT5, ZNF446, RPL32, B9D2, CASP10, UTP18, EXOSC2, GDAP2, ALPI, ADCY7, PPIG, CTAG2, DNM2, ABCB1, JMJD7,
OR7A5, DOP1B, TXNRD2, ZCCHC14, PPIA, AKIRIN2-AS1, CTAGE1, SCYL3, CLEC2B, LETM1, C16orf95, ZNF550, MTMR10, SMARCC1, THOC6, UFSP2, TNFAIP3, NUDCD3, PRX, ZNF473, ENOX2, GK, SPACA1, EWSR1, ACOT11,
CSNK1D, CCDC181, MED12, PARVB, PFKFB4, DUX4L8, POU3F3, SENP7, KRT38, CDYL, ERCC5, CSTF2, ZCWPW1, DAZAP1, YLPM1, TTBK2, RBBP4, ATXN7L1, HRH4, RPS23, BBS9, MRPS14, RMND5B, ACOX3, STXBP5L,
DCAF10, ADAM30, MAN2B2, DYRK4, LPIN1, PRKG2, ZKSCAN5, POLA1, ADARB2, NUFIP1, GLE1, ARHGAP19, OR7A10, CDK9, LOC399904, DIMT1, CORO1B, VAV1, KLHDC2, PLSCR2, PLAC1, CPVL, MAP2K5, ACRV1, OR10C1,
ZNF350, DMRT1, MAPKAPK2, SLC25A10, STX17, TMEM161A, ABHD14A, WIZ, VAV3, PARG, AFF3, HDLBP, CDH7, PGK2, NIPAL3, TSEN2, PDE7B, SHPK, MAB21L1, ACADSB, KCTD17, ELL, UGDH, SNTB2, LIMA1,
CIRSR, TCP11, CRYBA2, GRK1, FOXRED2, YBX3, RPAIN, SAYSD1, NOL9, ECHS1, NR2E1, DNAJB2, ALMS1, PBRM1, RPS20, PLAGL2, KRT19P2, DDR2, TTF1, URB1, FBLN2, NDUFA3, CCT6B, CD47, XAB2,
RING1, OR12D3, ASIC1, NOL10, RPL13P5, NYX, TRAPPC3, TRPV5, MED24, APOBEC3C, FSCN3, PDCD2, RABEPK, DENND2D, CACTIN, FAM149B1, OR7C2, SLC26A2, RREB1, ZBP1, PHF7, NELFA, WWOX, ING2, BMP8B,
S100A11, PDCD4, A2M, ZNF205-AS1, LINC00597, QPRT, RNF126, CNPPD1, PIBF1, PDX1, CPSF6, FCER2, CEP131, PLEKHA2, MSI1, RPS2P45, GLB1, SYNE3, PHACTR1, KRT33B, SEPTIN8, FAM182B, BICRAL, NGDN, MFN1,
PRMT2IP, NUDT13, MEF2D, BARX2, AKAP4, SLC2A8, MTHFSD, WDR70, MMP27, ZC3HAV1, PSMF1, KPTN, GTF2E2, TRGV5, HES1, RABEP2, XPOT, OR7E19P, KLHL28, CRYBB3, TRPC7, BCAN, IGHMBP2, CATSPERB, RFPL3S,
PIK3R4, TNR, CEP290, KIF25-AS1, TSR1, GNL2, PEX11A, RPL19, KLK13, TOB1, HS3ST3B1, DXO, MC2R, GML, OPRL1, TTC21B, LARS2, IGHA1, FARSA, GLP2R, FAT2, PCDHGA1, MR1, NOTCH1, VPS37C

Down-regulated or lower (300):
CCDC87, ANKRD1, RER1, TIMM9, SMARCD3, TAF7L, HTR5A, SDHD, KIF24, RLN2, PARP8, SLC26A10P, ZMAT4, RAB17, PCDHB1, LYZL6, POFUT2, SPCS3, LYL1, TES, CYP2R1, DNAJB12, TMBIM1, FCF1, PPP2CB,
PNPLA2, EPHA1, RPS4X, NPC1, LBR, IAPP, PPP1R8, EPB41L4A, AMELX, PHTF1, LPO, CFHR5, SEC31B, C11orf58, BZW2, PSMD7, CTNNBIP1, GMPPB, GNL3L, GRM1, MGC13053, TMEM176A, CENPA, DLX6, LSM3,
EPM2A, CLDN9, EN2, CCNB1, TOP3B, FAM89B, EPS15, PPY2P, CELA2A, GABBR1, FGF16, HLA-DRA, MAP3K10, ZKSCAN7, ADGRF1, COLEC10, PSMA1, SLC9A2, LINC00574, SLC13A2, TOGARAM1, GOSR2, RPL3L, LOC157627, GNB1,
SOX18, GPR3, RAB40AL, PYGO1, AIMP1, ALAS1, PLEKHA8P1, H2BC9, DCK, LOC51145, NLE1, WSB2, PART1, POLD4, G3BP1, AGL, MAP3K7, SMYD3, FFAR3, VPS53, CACNA1G, ZNF257, HTR1D, THRA, EDN1,
CEACAM6, AGPAT1, SEMA6B, EPHX1, FN1, SLC25A22, E2F1, MBD4, FGF12, ALG5, PCDHGA10, MIA2, EFCC1, KIF2A, RPS24, VSIG10, FSTL3, GNPDA1, FIRRM, CHRNA2, MAIP1, MOS, CGGBP1, SOCS1, KCNK10,
LINS1, VIPR2, TPM1, GABRG3, VPS35L, NT5DC3, RBMY2FP, ACHE, KIAA1661, CACNA1F, SEMA4A, GRIN1, DUSP3, FUBP1, NECTIN1, SPTB, RBMS2, RNFT1, HIRIP3, KLK14, PSMD5, PIK3C3, SCNN1A, TMEM50A, MYOZ1,
UBE3A, CSRP1, ANO2, PAPPA, FMR1, KAT8, LINC01963, ZNF174, MOBP, CD22, MRPL13, ACSL3, ATN1, B3GALNT1, TPT1P8, PALS2, RPS18, KLF11, RXFP3, IRS4, NSDHL, CACNA1A, SSR4, ARMCX4, CALM1,
GGA3, COQ8B, ITM2B, ASPHD1, BLVRB, PITX3, ANXA2P3, MLL4, CDY1, INO80D, ECHDC3, THEM6, CHMP2B, MLNR, TARBP1, MIP, BAG1, LOC730227, CTRL, CTDNEP1, LGALS13, NTRK1, GPATCH2L, TRIM3, RGR,
MADD, HTR1A, ABCD1, DESI2, CROCC, H2BC12L, SNX29, DLG2, PIN1P1, CORO1C, FAM168B, TUSC3, SIM2, ZNF623, MMP24, KCNC3, RPS3, RORB, POPDC2, EXOSC5, CIDEA, GLRB, RFNG, DOC2B, ST3GAL2,
IKZF5, ULK1, PRRG2, PURG, ZBTB5, APPBP2, FAM66D, MATN1, POLH, LILRA6, SRSF10, MTSS1, CD36, PLEKHA1, UBE2D3, WNT1, TRO, ZNF771, MFF, DLEU1, RBPJL, GRM2, AGER, TGM2, PITPNB,
KLHL22, FRY, IFNA5, SLAMF7, MORF4L1, NAGK, EPHA5, PEAK1, MTHFD2L, STX11, CELF3, ETV7, RNF138, RPL23A, BET1L, BEST2, MISP, LAMA1, FGF23, FDFT1, MAP3K5, DUSP26, CANT1, CMPK1, TALDO1,
PNMA3, TARDBP, EFR3B, IL15, ZMYM1, STARD8, CALM2, ENO2, EIF4G2, LOC100272228, DNAH3, PAFAH2, DGCR8, HPSE2, PTPN18, CD4, NRAS, ZNF780B, OR7E47P, FICD, SLC22A17, SLC10A3, MAP7D1, HEXA-AS1, ANK2
